Organism: Homo sapiens
Source: Harmonizome dataset LINCS L1000 CMAP Signatures of Differentially Expressed Genes for Small Molecules
Set type: small molecule perturbation
Association: gene-small molecule associations by differential expression of gene following small molecule perturbation
Measurement: gene expression by L1000 assay

Increased expression (23):
SERPING1, TFPI, DKK1, DDAH1, VEGFA, SEL1L3, GNAS, ADM, 1060P11.3, TNIP1, MAPT, HMOX1, FTH1, SERPINE2, INSIG1, ME1, HLA-DQA1, RAPGEF5, NDRG1, HERPUD1, IGKV4-1, SULF1, HSPA1A

Decreased expression (26):
FABP5 ATM QKI COL5A2 PPP2R5E FGF13 HMGB3 QPCT PHKA1 IGFBP5 TCN1 STOM TIPARP HOPX NGRN ESR1 ATP2B4 ISOC1 CD24 CCND2 FGFR2 DNAJB6 GSN ACTG2 HMG20B
SCUBE2

Gene list: BRD-K91509126_-666_A375_6.0_h_10.0_um
